Set: sulfaguanidine
Species: Homo sapiens
Database: Harmonizome dataset LINCS L1000 CMAP Chemical Perturbation Consensus Signatures
Set type: small molecule perturbation
Association: gene-small molecule associations by differential expression of gene following small molecule perturbation
Measurement: gene expression by L1000 assay

Increased expression (30):
- NFATC3 (nuclear factor of activated T cells 3)
- ZNF586 (zinc finger protein 586)
- ZNF671 (zinc finger protein 671)
- ESR2 (estrogen receptor 2)
- TBP (TATA-box binding protein)
- ESRP2 (epithelial splicing regulatory protein 2)
- CELF3 (CUGBP Elav-like family member 3)
- MAP7 (microtubule associated protein 7)
- ZNF134 (zinc finger protein 134)
- NFKB2 (nuclear factor kappa B subunit 2)
- HYAL2 (hyaluronidase 2)
- GMEB1 (glucocorticoid modulatory element binding protein 1)
- CSRP1 (cysteine and glycine rich protein 1)
- ENG (endoglin)
- ZNF551 (zinc finger protein 551)
- PLCXD1 (phosphatidylinositol specific phospholipase C X domain containing 1)
- ZNF211 (zinc finger protein 211)
- NOX5 (NADPH oxidase 5)
- H1-6 (H1.6 linker histone, cluster member)
- SLC9A5 (solute carrier family 9 member A5)
- ZNF646 (zinc finger protein 646)
- IGF2BP1 (insulin like growth factor 2 mRNA binding protein 1)
- FKBP6 (FKBP prolyl isomerase family member 6 (inactive))
- ARVCF (ARVCF delta catenin family member)
- CTAGE9 (CTAGE family member 9)
- ZNF544 (zinc finger protein 544)
- RASA2 (RAS p21 protein activator 2)
- EGFL7 (EGF like domain multiple 7)
- GDF2 (growth differentiation factor 2)
- ZFHX2 (zinc finger homeobox 2)

Decreased expression (9):
- NKX3-2 (NK3 homeobox 2)
- KLHDC2 (kelch domain containing 2)
- CCNB1 (cyclin B1)
- CALML4 (calmodulin like 4)
- PRR7 (proline rich 7, synaptic)
- GBX2 (gastrulation brain homeobox 2)
- SERPINF1 (serpin family F member 1)
- HSPD1 (heat shock protein family D (Hsp60) member 1)
- CBARP (CACN subunit beta associated regulatory protein)
